# mepacrine

Organism: Homo sapiens
Source: DSigDB
Evidence: expression signature from Connectivity Map microarrays

Down in HL60 cells (48):
- COA4 (cytochrome c oxidase assembly factor 4 homolog)
- MAD1L1 (mitotic arrest deficient 1 like 1)
- DNAJC12 (DnaJ heat shock protein family (Hsp40) member C12)
- PCK2 (phosphoenolpyruvate carboxykinase 2, mitochondrial)
- SLC7A5 (solute carrier family 7 member 5)
- SACS (sacsin molecular chaperone)
- RFTN1 (raftlin, lipid raft linker 1)
- SLC29A2 (solute carrier family 29 member 2)
- HSPA5 (heat shock protein family A (Hsp70) member 5)
- NAT10 (N-acetyltransferase 10)
- GALNT11 (polypeptide N-acetylgalactosaminyltransferase 11)
- MYC (MYC proto-oncogene, bHLH transcription factor)
- SLC19A1 (solute carrier family 19 member 1)
- SLC39A14 (solute carrier family 39 member 14)
- SNORD19B (small nucleolar RNA, C/D box 19B)
- PUS7 (pseudouridine synthase 7)
- NOC3L (NOC3 like DNA replication regulator)
- PSAT1 (phosphoserine aminotransferase 1)
- SNORD14D (small nucleolar RNA, C/D box 14D)
- DLEU1 (deleted in lymphocytic leukemia 1)
- BAG1 (BAG cochaperone 1)
- H2AX (H2A.X variant histone)
- ANTKMT (adenine nucleotide translocase lysine methyltransferase)
- POLR1E (RNA polymerase I subunit E)
- AARS1 (alanyl-tRNA synthetase 1)
- BOP1 (BOP1 ribosomal biogenesis factor)
- PUS1 (pseudouridine synthase 1)
- KBTBD11 (kelch repeat and BTB domain containing 11)
- DIMT1 (DIM1 rRNA methyltransferase and ribosome maturation factor)
- LYSET (lysosomal enzyme trafficking factor)
- HSPA8 (heat shock protein family A (Hsp70) member 8)
- UTP14A (UTP14A small subunit processome component)
- TERT (telomerase reverse transcriptase)
- GATD3 (glutamine amidotransferase class 1 domain containing 3)
- DDX21 (DExD-box helicase 21)
- WDR3 (WD repeat domain 3)
- GNL3 (G protein nucleolar 3)
- SNORD14C (small nucleolar RNA, C/D box 14C)
- MRPL12 (mitochondrial ribosomal protein L12)
- PDCD11 (programmed cell death 11)
- RIOX2 (ribosomal oxygenase 2)
- EIF4EBP1 (eukaryotic translation initiation factor 4E binding protein 1)
- NOP16 (NOP16 nucleolar protein)
- IFRD2 (interferon related developmental regulator 2)
- IMP4 (IMP U3 small nucleolar ribonucleoprotein 4)
- CCND2 (cyclin D2)
- ZNF593 (zinc finger protein 593)
- UCP2 (uncoupling protein 2)

Up in HL60 cells (44):
DNAJB6 CDKN2C KRIT1 VAMP1 KLF10 HEXIM1 FZD7 NR4A2 QPCT NCOA3 NFYB PBLD ZDHHC11B HECA NCOA2 ERBIN DHX40 TOB1 UBXN7 LCP2 TRIM8 GABARAPL1 H2AC18 KDM3A ZDHHC11
H2AC19 KLHDC10 PHLDA2 SYNJ1 AP4S1 TMT1A GABARAPL3 TOX4 SGK1 GCH1 TST ARID5B GTSE1 IER3 FMR1 RGS2 ID2 ATP1B1 DUSP6

Down in MCF7 cells (8):
RIOX2, MYC, RCC1, LYZ, SRGN, TIPIN, NUP98, E2F8

Up in MCF7 cells (30):
TP53TG1 PTP4A1 FAS TIGAR BTG2 LY6D SERPINF1 NOTCH1 MDM2 FDXR MIR22HG TP53I3 ACTA2 PHLDA3 CCNG2 JAG1 SESN1 ANKRA2 ID3 ZMAT3 MIR22 FXYD3 FOSL1 SUSD6 GADD45A
GDF15 GPR87 TNFRSF10B DDIT4 CDKN1A
